Gene list: GBA1
Species: Homo sapiens
Database: Harmonizome dataset LINCS L1000 CMAP CRISPR Knockout Consensus Signatures
Link: https://ncbi.nlm.nih.gov/gene/2629
Set type: gene perturbation
Association: gene-gene associations by differential expression of gene A following perturbation of gene B
Measurement: gene expression by L1000 assay

Increased expression (250):
RPS4Y1, CXCL12, S100A8, S100A7, EIF1AY, S100A9, AKR1B10, KDM5D, SERPINE2, IDH2, NTS, MEF2C, TNC, IGFBP5, NETO2, BIRC5, PI3, PRUNE2, SDC1, PRG2, FOXM1, C2CD5, LIG1, PDZK1IP1, PROM1,
TMT1A, OLFM1, SOX11, PRKD3, IGFBP4, GAL, SLC4A4, ENO2, SLC3A1, FABP1, TFF1, SLC25A1, PRKDC, MDFIC, TMEM45A, PLK1, WT1, CIRBP, SPCS3, HLTF, PBX1, TIMELESS, TYRP1, SUB1, BMI1,
CBS, MGP, PRIM1, NPTX2, CNN1, GLDC, UBR7, KHK, H1-10, UGT2B28, CD200, DPYSL3, ICMT, HEPH, PFKL, CXCL14, ENPEP, AKR7A2, HYOU1, SERPINB4, CDC25B, SLC37A4, BLM, SFRP1, YKT6,
TK1, SPC25, CDC7, ATP5F1D, SLC6A8, PTPRZ1, SNCA, FADS1, DCXR, CALML3, CCNB2, TMEM109, GBA3, CADPS2, NQO2, F2R, GRIA2, CDT1, IL18RAP, COPS7A, KCNJ16, ELANE, EIF4B, IGF1, FHL1,
DDX3Y, CXCL5, PTH2R, PCCB, CBR3, P4HB, MMRN1, LTBP2, NCAM1, UNG, SERPINB3, NCAPD2, GPD1L, PLSCR4, FBXO5, KIF20A, AKT1, DHTKD1, PCGF2, IMPA2, FLOT2, RUVBL1, DNMT3B, SLC7A1, ITM2A,
FGB, ASF1B, ACKR3, USP9Y, TROAP, EXOSC9, SLC25A13, PIP4K2B, RNASEH2A, CBX7, SACS, HADHA, BBOX1, DLGAP5, AK4, PEBP1, EEF1A2, VCAN, TBC1D16, RARRES1, LYZ, CDC42BPB, SMTN, LMNB1, PDLIM3,
CDCA3, VOPP1, KIF18B, NCAPG2, AFP, PIMREG, ARID4A, HMGCS1, ASPH, XCL1, FGG, GRB7, LIN28A, CLEC11A, NANOG, BHLHE41, EHHADH, NMU, HPF1, PIN1, CALML5, SHISAL1, NUP93, ALPL, CRIP2,
LMNB2, LUC7L3, ACAT1, SCD, KIF3B, GPRC5B, VCAM1, HDAC6, ACE2, SLC17A3, NR1H4, CCNA2, CCDC91, SLC39A14, EPN2, SPARC, RBM3, KIF4A, ACTR1A, IFRD2, SPRR1B, DDX50, SHCBP1, H2AZ2, DPEP1,
PTP4A3, ALDOB, TRIP13, ALDH4A1, SLC1A4, TAF5, COL18A1, RNASE2, KIF15, HNRNPL, HTATSF1, MYBL2, CCR2, AURKA, C1R, GMDS, HMGN3, P2RX4, NEIL3, DNASE1L3, YWHAE, TENT5C, ALDH3B2, PPP1R1A, DGKZ,
RFC4, EEF2, TRIM28, MAPK13, CCL21, ADISSP, SYNE2, CTPS1, BHMT, ITGA7, L1TD1, PRR7, TFDP1, KIF11, KRT2, CC2D2B, HAT1, UGT2A3, APOM, PRMT2, TRMT5, HNRNPD, ACAD8, HCLS1, MYH11

Decreased expression (249):
XIC, HSPA1A, GPRC5A, IFI27, ATF3, NEAT1, MBOAT7, DHRS2, CYP4B1, CXCL13, ISG15, SIK1, IRS2, WASL, ANXA3, FN1, MSMB, AGR2, ID3, KRT18, CXCL10, TCIM, YAP1, DSP, H2BC5,
KLF5, RFTN1, GRN, EXPH5, MAP7, DKK1, TBX3, SNAI2, CDKN1A, CD52, PERP, CKS2, KLF9, ACP5, IL1RN, NFAT5, SPATS2L, HSPB1, LGALS3BP, TJP2, HSPA6, MIR22HG, CTSH, MYO1B, HMOX1,
RAB11FIP1, IFI44L, PCP4, GABRP, TAP1, GADD45A, IGF2BP3, S100A10, BEX3, MYBPC1, ENC1, TSPAN1, INHBA, FOXO1, DNAJA1, IFI30, TSPAN8, TGIF1, USP6NL, RETREG1, CD9, FXYD3, PTPRK, HACD3, GNAS,
NFATC3, ERMP1, CXCL8, CD55, EGFL6, EGR1, TPD52, TENT5A, ABHD3, S100P, BCAS1, SAT1, PEG3, NEBL, PTER, TIPARP, NPIPB3, PSMB8, STK26, MLPH, NEFH, MBNL2, KRT19, HLA-DQA1, GPNMB,
DDA1, KDM6A, EDNRA, ITGA6, SERPINA1, EXT1, TCTA, AMOTL2, ANKRD28, ANKRD10, TNFRSF10B, EGR2, AVPI1, HSPH1, TIMP2, CTSK, BST2, GATA6, IL1R1, AGO3, TBC1D8, FAS, NEDD9, RDX, SLC31A2,
SH3BGR, GLRX, COL4A5, DCLRE1C, H2AC6, LTF, OPN3, ADAM8, CERT1, NR4A2, ATP6V1C1, TARP, NRIP1, LPAR1, SCGB1A1, RABGAP1L, EHF, WFDC2, NEU1, IFI6, SERPINA3, HSPE1, RTN2, MITF, CHMP5,
AKR1C2, PMAIP1, SSX1, TCEAL9, STAB1, CXCL11, NBPF10, PBX3, PTP4A1, FAM110B, LAMA2, OSR2, RIN2, PLA2G4A, BTG2, ANXA2P2, RRAGD, CHI3L2, TAGLN2, HSPA4L, BIRC2, CDS1, KLHL24, IRF6, ALOX15B,
FNDC3B, CYP1A1, POLR2D, RHOBTB3, DYNLL1, PUDP, CAMK2N1, GDF15, ZC2HC1A, MX1, SYBU, RRAS, CLU, LYPLA1, ZNF185, ALOX5, ZNF331, SFTPB, EPHA3, LEF1, BBX, PPP1R15A, INPP4B, DSG2, C1orf56,
GULP1, PALLD, TOM1L1, SPP1, IDS, ATP6V1G1, FLRT3, STK10, GALNT12, TNFRSF12A, CCDC86, DUSP3, ACBD3, MTUS1, PPM1H, G6PD, IL6ST, ADAM10, MAGEA1, TEAD1, SPR, RNF167, VEGFA, ZCCHC2, LRPAP1,
PTK2, CNOT4, PPIC, IL1B, C3orf52, CPM, CTBS, SLC2A10, SOD2, TSPAN6, BIK, PIGP, S100A11, SERPINA5, TOX3, LPXN, EMP1, MME, TCL1A, NCF2, ABCG1, GSK3B, MEOX2, MAP1LC3B
